# POU3F3 KD MOUSE GSE62033 CREEDSID GENE 2618 DOWN

Organism: Mus musculus (genes given as human orthologs)
Source: ChEA3 benchmark signatures
Content: genes that go down after a single transcription factor is knocked out, knocked down or overexpressed (GEO study)

Genes (202):
ABCA2, ACAD11, ACE, ACHE, ADAM19, ADAMTSL2, ADCYAP1R1, ADRA2B, AEBP1, ALG2, ANGPT2, AP3D1, ARHGAP1, ATP1B1, ATP7A, B3GALNT1, BAALC, BACE1, BCAP31, BPNT2, BTD, BTG2, C1QL1, CCDC116, CCND3,
CEACAM1, CEND1, CFAP221, CHD9, CHGA, CHGB, CHRNA3, CHST15, CIBAR2, CLN5, CNGA3, CNTFR, CPLX2, CRIP1, CTHRC1, DBH, DIRAS2, DISP2, DLC1, DOCK2, DUSP5, EDEM3, ELFN1, ENPP1, ENTPD7,
EOGT, ERLIN2, ETV1, FAIM2, FAM135B, FKBP14, FLNB, FMR1, FOLR1, FSTL4, FUCA2, FXYD5, GABARAPL2, GALNS, GALNT5, GARNL3, GAS6, GAST, GCHFR, GLP1R, GLT8D2, GNPTAB, GPR119, GPR12, GPR146,
GREB1L, GRK3, HACD4, HMGCS1, HTR3A, HTR3B, ID2, IDI1, IFNGR2, IGFBP5, IGSF21, IGSF23, IL13RA1, INHBE, ITGA1, ITGA2, KCNIP3, KCNN3, KISS1R, KLHL13, KMT2C, LAYN, LGI1, LIX1, LNPEP,
LRRC3, LRRN4, LSS, LTBP3, LY96, MAN1C1, MAP6D1, MBLAC2, MCFD2, MESD, MICAL2, MIR218-2, MIR568, MMGT1, MOB1B, MPC1, MRGPRE, MRGPRF, MRTFB, MSMO1, MST1, MTX2, N4BP2, NCAM1, NGFR,
NIPAL2, NOS1, NPTN, NPY, NRP1, NSDHL, NSG1, OLFML3, OPTC, P2RX3, P3H3, P4HA3, PAM, PARVA, PDZD2, PEDS1, PHYKPL, PI16, PLA2G3, PLAUR, PLD4, PLPP1, PLXNA4, PLXNC1, PLXND1,
POLR3G, POMGNT2, PPFIA2, PPP1R10, PROKR2, PRR9, PTGS1, PTPRR, RBPJL, ROPN1L, S100A1, SC5D, SCN9A, SCTR, SDC3, SEC61B, SEZ6L2, SHISA7, SLC24A2, SLC26A2, SLC41A2, SLC44A2, SLC7A3, SLC8A1, SLIT2,
SLIT3, SNORA3A, SQLE, SSC5D, SYT1, SYT7, TAFA1, TANC2, TAOK1, TASOR, TBX20, TENM4, TGFB3, TLCD3A, TMEM106B, TMEM214, TMPRSS7, TMTC1, TRPC7, TSHR, TSPAN18, TTC13, TTC28, UFSP1, UQCR11,
VAMP1, ZCCHC12
